# BD-23-MT28_0.01uM

Organism: Homo sapiens
Source: Harmonizome dataset NIBR DRUG-seq U2OS MoA Box Gene Expression Profiles
Set type: drug perturbation
Association: gene-drug perturbation associations by differential expression of gene following drug perturbation
Measurement: gene expression by RNA-seq

Dose=0.01uM, Mifepristone, Glucocorticoid Receptor (GR) Antagonists;Androgen Receptor Ligands;Progesterone Receptor Antagonists;Internal Ribosomal Entry Site (IRES) Inhibitors targeting ALPI, ALPL, ALPP, AR, NR3C1, PGR (Novartis, 55245)

Increased expression (25):
- RPLP2 (ribosomal protein lateral stalk subunit P2)
- RPS12 (ribosomal protein S12)
- RPS23 (ribosomal protein S23)
- RPS27L (ribosomal protein S27 like)
- RPS17 (ribosomal protein S17)
- RPS21 (ribosomal protein S21)
- LSM7 (LSM7 homolog, U6 small nuclear RNA and mRNA degradation associated)
- RPL23 (ribosomal protein L23)
- NME1-NME2 (NME1-NME2 readthrough)
- UQCRQ (ubiquinol-cytochrome c reductase complex III subunit VII)
- RPL34 (ribosomal protein L34)
- RPS29 (ribosomal protein S29)
- RSL24D1 (ribosomal L24 domain containing 1)
- SF3B6 (splicing factor 3b subunit 6)
- RPS11 (ribosomal protein S11)
- RPS20 (ribosomal protein S20)
- POLR2G (RNA polymerase II subunit G)
- RPL31 (ribosomal protein L31)
- DDTL (D-dopachrome tautomerase like)
- RPL27A (ribosomal protein L27a)
- RPS3A (ribosomal protein S3A)
- RPS13 (ribosomal protein S13)
- FAU (FAU ubiquitin like and ribosomal protein S30 fusion)
- RPS27A (ribosomal protein S27a)
- RPS9 (ribosomal protein S9)

Decreased expression (26):
- UCP2 (uncoupling protein 2)
- CTDNEP1 (CTD nuclear envelope phosphatase 1)
- SLC35E2B (solute carrier family 35 member E2B)
- TMBIM1 (transmembrane BAX inhibitor motif containing 1)
- SLC30A9 (solute carrier family 30 member 9)
- KCTD10 (potassium channel tetramerization domain containing 10)
- SLC29A1 (solute carrier family 29 member 1 (Augustine blood group))
- DDX23 (DEAD-box helicase 23)
- PRKCSH (PRKCSH beta subunit of glucosidase II)
- CD81 (CD81 molecule)
- ZRANB1 (zinc finger RANBP2-type containing 1)
- CKAP4 (cytoskeleton associated protein 4)
- PXDN (peroxidasin)
- C8orf82 (chromosome 8 open reading frame 82)
- FARSA (phenylalanyl-tRNA synthetase subunit alpha)
- MBOAT7 (membrane bound acylglycerophosphatidylinositol O-acyltransferase MBOAT7)
- TK1 (thymidine kinase 1)
- MAGEF1 (MAGE family member F1)
- GSN (gelsolin)
- CDK5 (cyclin dependent kinase 5)
- PKM (pyruvate kinase M1/2)
- SERPINH1 (serpin family H member 1)
- HYAL2 (hyaluronidase 2)
- ZMPSTE24 (zinc metallopeptidase STE24)
- SAPCD2 (suppressor APC domain containing 2)
- TAGLN2 (transgelin 2)

Link: https://pubchem.ncbi.nlm.nih.gov/compound/55245
